DESI2
Homo sapiens, CM4AI KOLF21J CRISPRi Gene Perturbation Atlas, Harmonizome

Up-regulated genes (186):
TLR6, SLC30A4, TRPV5, FAM240A, MPP4, SLC5A11, LTAP1, MAMLD1, ACAD8, KNOP1, CAMP, SCNN1B, SH2D6, CBLN2, NDC80, RPSA, GJA3, ZBTB4, PKD1L1, BPIFB2, GLYAT, TMEM207, KCNA7, LRTM3, OR13G1,
NOTCH2NLR, AKAP10, GBP3, SPDYC, PIP, SLFN11, GRHL3, VHLL, SLC2A5, VAMP2, ARSD, LRRC31, ASTL, PPP1R14C, PTBP3, THEM5, UCN, OR2T8, CFAP65, MAG, SERPINB10, NPRL2, GASK1B, RORC, MSC,
OR9H1, PCDHGB3, IL26, BANF2, IQCF3, FAM187B, THEMIS, KCNT1, C8orf48, SPATA45, PRR15L, RNF222, C1orf162, PAX8, C20orf202, VSIG8, CLDN2, SLC36A3, LRRC3C, MUC20, PIK3C2B, SERTAD1, LY6H, H4C14, SLC10A5,
MCHR1, H2AC1, CD34, HSF4, BTN3A3, BRIX1, CTSS, KRT17, PSAPL1, CSF2RA, MYO9B, OCM, ARL14EPL, CHI3L1, PGLYRP2, GSTT4, PATE1, TMA7B, KCNE4, ENSA, SELE, ZNF436, POTEF, SERPINE3, HBA1,
ANKRD22, KCNJ9, LMOD3, RAB41, HNF1A, GRAPL, SIGLEC1, KLHL41, CHIT1, SLC35G6, SSBP2, GPR50, IGFBP1, LRRC72, HMOX1, SUPT20HL1, CD48, ANXA8, WASHC5, SASH1, STRADB, HLA-DQA1, ENAM, FCER2, CCDC92,
GTF3C1, SIX2, DOK7, DOK2, IL10RA, TRIM77, SAA1, GOLGA8N, UTS2B, EXTL1, PTPN22, SULT6B1, CALML6, NYAP1, EFS, PTAR1, GJD2, URAD, H3C14, COL17A1, C4orf17, HAVCR1, CST4, PCDHA7, C1orf141,
AKAP13, ASCL1, CNOT6L, DDB2, CGB7, GRIPAP1, ACY3, DMRTC1B, CHRNA2, SMIM5, APBB1IP, NVL, MIP, TFEB, PEAR1, SPRR1B, ZNF397, IRAG2, PNMA6F, TRIM55, MSX1, UGT2B7, PAGE4, CLEC20A, AVP,
RGS21, GML, ROPN1L, ASB15, GPR52, CSAG3, AKR1B10, GPR6, PCDHGA4, RAD54L, GHRH
